Organism: Mus musculus
Source: Enrichr library RummaGEO DrugPerturbations 2025
Set type: genes differentially expressed after treatment with a drug or compound
Resource: https://rummageo.com/

Up-regulated or higher (18):
Amot, Col6a6, Dlk1, Drd5, Fam174b, Hemk1, Ide, Il17rd, Impact, Lhx6, Lhx8, Mab21l2, Nnt, Prrg3, Steap3, Tnmd, Wdfy1, Wnt5a

Down-regulated or lower (5):
Pafah1b2, Mapkapk3, Rpl29, Itih2, Mapkapk2

Gene set: GSE67266 5 V 4 ETOPOSIDE MOUSE
Study: GSE67266
